# Cabozantinib (S-malate)_RKO

Organism: Homo sapiens
Source: Harmonizome dataset Tahoe Therapeutics Tahoe 100M Perturbation Atlas
Set type: drug perturbation
Association: gene-drug perturbation associations by differential expression of gene following drug perturbation
Measurement: gene expression by RNA-seq

Cabozantinib (S-malate) perturbation in RKO cell line (Tahoe Therapeutics)

Increased expression (100):
SRRM2 DLC1 SAMD4A TRIO PABPC1 SERPINE1 CALD1 LPP HSP90B1 EIF1 ARHGEF28 EEF2 RPS6 HLA-A RPL35A LAMB3 HNRNPA1 RPL13A CALR CRIM1 RPL7A HMGA2 OGA NACA RPL23
TTR RPS20 RPL8 RUNX1 FOXO3 ENO2 RBM33 PRRC2C FRMD6 NAV2 PHC2 RPL11 PPP1R15A EIF4B ZCCHC7 SBF2 EXOC4 EEF1A1 RPS19 SMTN CAMK2D CEP250 TPT1 FHL2 CREB5
UBR4 IMMP2L RPS8 RB1CC1 LOC112694756 ITPR3 ACTG1 ANKRD11 RPS3 PDIA3 AKAP9 FTL RNF145 POU2F1 RPL26 PDIA6 ANP32B FNDC3B SRPK2 TEAD1 B2M ZBTB20 SMAD3 RPL4 RAD51B
HLA-B FMNL2 RGMB CTIF POLR2A AKAP13 TMED9 HMGA1 ERC1 BAZ2A UBR5 CANX RPL19 MPRIP SPTAN1 RPL21 HSPA8 SUPT5H GOLGA2 FNBP4 DHFR P4HB ZNF292 RPL28 SETD5

Decreased expression (100):
- NAV3 (neuron navigator 3)
- ZEB1 (zinc finger E-box binding homeobox 1)
- TXNRD1 (thioredoxin reductase 1)
- STC1 (stanniocalcin 1)
- ABL2 (ABL proto-oncogene 2, non-receptor tyrosine kinase)
- STAT1 (signal transducer and activator of transcription 1)
- HSP90AA1 (heat shock protein 90 alpha family class A member 1)
- MAPKAP1 (MAPK associated protein 1)
- ZNF438 (zinc finger protein 438)
- ARHGAP22 (Rho GTPase activating protein 22)
- C2CD2 (C2 calcium dependent domain containing 2)
- ELL2 (elongation factor for RNA polymerase II 2)
- EXT1 (exostosin glycosyltransferase 1)
- SGMS2 (sphingomyelin synthase 2)
- RPS2 (ribosomal protein S2)
- ASAP1 (ArfGAP with SH3 domain, ankyrin repeat and PH domain 1)
- LDHA (lactate dehydrogenase A)
- GBE1 (1,4-alpha-glucan branching enzyme 1)
- HSPA5 (heat shock protein family A (Hsp70) member 5)
- GAPDH (glyceraldehyde-3-phosphate dehydrogenase)
- USP34 (ubiquitin specific peptidase 34)
- AGO2 (argonaute RISC catalytic component 2)
- PTPN1 (protein tyrosine phosphatase non-receptor type 1)
- SIPA1L1 (signal induced proliferation associated 1 like 1)
- STK4 (serine/threonine kinase 4)
- SP100 (SP100 nuclear body protein)
- UPP1 (uridine phosphorylase 1)
- ATAD2 (ATPase family AAA domain containing 2)
- DDX5 (DEAD-box helicase 5)
- IFI16 (interferon gamma inducible protein 16)
- MKI67 (marker of proliferation Ki-67)
- POTEF (POTE ankyrin domain family member F)
- AHNAK (AHNAK nucleoprotein)
- TMEM156 (transmembrane protein 156)
- TM4SF1 (transmembrane 4 L six family member 1)
- SEMA3A (semaphorin 3A)
- RBM39 (RNA binding motif protein 39)
- CLTC (clathrin heavy chain)
- DGKI (diacylglycerol kinase iota)
- IL6ST (interleukin 6 cytokine family signal transducer)
- FRMD4A (FERM domain containing 4A)
- GLRX (glutaredoxin)
- RASA2 (RAS p21 protein activator 2)
- RAB7A (RAB7A, member RAS oncogene family)
- CDK17 (cyclin dependent kinase 17)
- NFKB1 (nuclear factor kappa B subunit 1)
- GFPT2 (glutamine--fructose-6-phosphate transaminase 2)
- SPRY4 (sprouty RTK signaling antagonist 4)
- MAPK8 (mitogen-activated protein kinase 8)
- ETS1 (ETS proto-oncogene 1, transcription factor)
- ZFP36L1 (ZFP36 like 1 zinc finger CCCH-type)
- TNFRSF10D (TNF receptor superfamily member 10d)
- ITPR2 (inositol 1,4,5-trisphosphate receptor type 2)
- SETX (senataxin)
- ENO1 (enolase 1)
- RECQL (RecQ like helicase)
- CALM1 (calmodulin 1)
- YWHAB (tyrosine 3-monooxygenase/tryptophan 5-monooxygenase activation protein beta)
- CAPZA1 (capping actin protein of muscle Z-line subunit alpha 1)
- CAPN2 (calpain 2)
- PBX3 (PBX homeobox 3)
- PDS5A (PDS5 cohesin associated factor A)
- DDX50 (DExD-box helicase 50)
- CALM2 (calmodulin 2)
- EIF2AK2 (eukaryotic translation initiation factor 2 alpha kinase 2)
- BLZF1 (basic leucine zipper nuclear factor 1)
- TIMP1 (TIMP metallopeptidase inhibitor 1)
- PAPOLA (poly(A) polymerase alpha)
- SAMD9 (sterile alpha motif domain containing 9)
- CTTNBP2NL (CTTNBP2 N-terminal like)
- CSNK1A1 (casein kinase 1 alpha 1)
- TASOR2 (transcription activation suppressor family member 2)
- TRIP12 (thyroid hormone receptor interactor 12)
- PSMD2 (proteasome 26S subunit ubiquitin receptor, non-ATPase 2)
- PARP14 (poly(ADP-ribose) polymerase family member 14)
- PKM (pyruvate kinase M1/2)
- RPS24 (ribosomal protein S24)
- TUBB4B (tubulin beta 4B class IVb)
- BIRC2 (baculoviral IAP repeat containing 2)
- ANXA5 (annexin A5)
- ARL6IP1 (ARL6 interacting reticulophagy regulator 1)
- RCOR1 (REST corepressor 1)
- TFPI (tissue factor pathway inhibitor)
- WNT2B (Wnt family member 2B)
- DDX3X (DEAD-box helicase 3 X-linked)
- ASPH (aspartate beta-hydroxylase)
- TOMM34 (translocase of outer mitochondrial membrane 34)
- GPHN (gephyrin)
- ACTR2 (actin related protein 2)
- ITGB1 (integrin subunit beta 1)
- RNF168 (ring finger protein 168)
- ARHGAP31 (Rho GTPase activating protein 31)
- PTGES3 (prostaglandin E synthase 3)
- YWHAE (tyrosine 3-monooxygenase/tryptophan 5-monooxygenase activation protein epsilon)
- ASAP2 (ArfGAP with SH3 domain, ankyrin repeat and PH domain 2)
- HSPD1 (heat shock protein family D (Hsp60) member 1)
- SERPINB1 (serpin family B member 1)
- TCF12 (transcription factor 12)
- CCND2 (cyclin D2)
- STARD4 (StAR related lipid transfer domain containing 4)
